Gene set: SMURF1
Species: Homo sapiens
Database: Harmonizome dataset CM4AI KOLF21J CRISPRi Gene Perturbation Atlas
Description: SMAD specific E3 ubiquitin protein ligase 1. This gene encodes a ubiquitin ligase that is specific for receptor-regulated SMAD proteins in the bone morphogenetic protein (BMP) pathway. This protein plays a key roll in the regulation of cell motility, cell signalling, and cell polarity. Alternative splicing results in multiple transcript variants encoding different isoforms.[provided by RefSeq, Dec 2010] (NCBI Entrez Gene Database, 57154)
Set type: gene perturbation
Association: gene-gene perturbation associations by differential expression of gene A following perturbation of gene B
Measurement: gene expression by RNA-seq

Increased expression (209):
TTC29, OR9Q1, SRMS, HSPB6, HEATR9, ZMYND15, UTS2R, SPATA22, GJB1, IL36R, CNTNAP4, ASIC4, SERPINA5, GPR183, CXCR4, NANOS3, THSD8, SEZ6L, CLEC14A, RGS11, DUSP26, CERKL, BSND, IL22RA1, SERPINA11,
IGFL2, WDR87, ALB, HTR6, BTN1A1, SLC6A4, IGFL4, PKP1, GNAT3, OR5A2, F2, MAGED4, CX3CR1, SOWAHB, HMX3, MPL, EEF1E1, RAPSN, TCHP, ESX1, LILRB3, MUSK, TLX3, VAMP8, ARSF,
SPRR1B, SP6, CD5, IQCF1, APOBEC3H, APOBEC3A, SLC2A5, FIMP1, CAPN9, SELP, PHF24, CCN3, PLAAT4, CCDC198, MINAR2, CPLANE2, GARIN1A, MEIOSIN, CFAP276, LOC124902436, ADRB1, ASB9, ARL14EPL, CES3, LIPC,
DTHD1, PRB4, DSG1, MAG, PTP4A1, DMBX1, C1QTNF8, TMEM179, FOXI2, C9, PGA4, SAMD15, GDF6, ABCB11, GATA5, CSNK2A2IP, OR2B11, SLC36A3, CPSF4L, CYP1A1, GOLGA6C, NPFFR1, SERINC4, APOC4, IRGC,
CGB2, RESP18, THTPA, TMIGD3, CIDEA, CLPS, NACA2, CCL22, KCNK4, KLF2, CH25H, VWA3A, COMP, CLEC1A, FAIM2, OPTC, PPP1R27, BTG4, RIIAD1, DMRTB1, CFH, IDI2, B4GALNT2, CER1, SPMAP1,
TEX12, SVOP, ITGB7, MYLK2, TPPP2, PLA2G12B, TBC1D21, GSTT2, CLNK, OR51I2, BPIFC, GORASP1, MPP4, PANO1, COL22A1, TEX38, RNASE6, IL17B, SPDEF, LDHC, MAP2K5, EMCN, POU3F2, CYGB, POTEJ,
PIGT, FKBP8, DUSP2, CCDC81, ZNF878, SGCB, ZNF74, CD2BP2, LCOR, SKAP2, RSPH1, ADAMTS15, PPWD1, SV2B, TENT5D, ELMOD2, BOLA1, ARL6IP5, TMEM107, UHMK1, RNMT, MTMR9, KIAA0930, GLRX5, SPTBN2,
NOC2L, SUOX, PDE12, SLC16A9, THRAP3, NADK2, IFT43, SEPTIN2, ALDH3A2, SNIP1, ACSL1, TAOK3, SYNCRIP, RGS17, FBXO8, ALKBH4, SEC24B, NEIL1, IPCEF1, SOX13, OOEP, IL17RD, ING2, TBCA, UNC119B,
DUSP11, EBF3, COL9A2, SLC22A24, TDRD1, DECR1, ACOX3, RPL10A, SHB

Decreased expression (126):
MAPKAP1, BHLHE40, KLK8, SLC34A2, TP53TG5, CSPG5, PPIP5K1, LY6G5C, KCNH4, CILP2, IQCN, HSD17B3, SCAMP1, RELL2, CDK5RAP2, FNTA, CAPN3, TAB2, ANP32E, ZMAT3, PRRT1, CLCF1, FNDC7, TUBB8, SPX,
TRPV5, B3GNT9, SPINK14, ASB12, GFAP, PKD1L1, APOBEC3G, LGSN, TIMD4, RPS21-DT, NR1I3, CKM, SLC25A14, MAP1LC3C, KLHL31, MS4A6E, ZNF580, UPK3A, ZNF492, PCDHGA9, SPINK9, ADM2, POU5F2, MMP19, CHRNA6,
TBXA2R, LOC114841035, DCAF12L1, SPATA32, CTSC, PCDHGB7, ADAMTS12, KRTAP13-4, FXYD2, MYH7B, STRC, ARGFX, MFAP1, SMURF1, SMAP1, KLF12, MASP1, CCDC47, GCNT2, PLAG1, XIRP2, DPYSL4, SLC24A5, PLK5, HSH2D,
NOXA1, INHBA, COL8A1, PROM2, NEMP1, ATP13A2, PLEKHA4, ZCCHC3, ZNF761, ARL16, TMEM91, CXCL17, EFEMP2, CRYBG3, CHD9NB, ACAD8, NOB1, VAMP5, ADISSP, POLR2J, CFAP58, TMEM53, AP1S3, TIMM13, EXOSC6,
NKD2, SOCS5, CRYZL2P-SEC16B, SNAPC2, NLGN1, TRIO, MVK, TNFRSF8, NPR1, NEK11, NSD1, GCDH, ATL3, ARMCX4, TMEM52, TOP1MT, EPB41L1, NAIP, MRPS12, CCDC178, MT1E, GSTM3, IFT22, PIGQ, TBC1D2,
KDELR3
